Levobupivacaine (hydrochloride)_SHP-77
Homo sapiens, Harmonizome dataset Tahoe Therapeutics Tahoe 100M Perturbation Atlas

Levobupivacaine (hydrochloride) perturbation in SHP-77 cell line (Tahoe Therapeutics)

Set type: drug perturbation
Association: gene-drug perturbation associations by differential expression of gene following drug perturbation
Measurement: gene expression by RNA-seq

Increased expression (100):
VGF, EEF2, NDRG1, HSP90AB1, TPM3, FAT1, NUP58, HNRNPA2B1, PDE10A, REV3L, RPL3, XPO1, UBR5, SPTBN1, PCCA, VEGFA, CENPF, CTNNA1, BCLAF1, DNAJC5, MACF1, HNRNPA1, PGAP1, PABPC1, CCNL1,
IQGAP3, NUMA1, SET, PCBP2, DPYSL3, SSBP2, RNF145, EGLN1, SMC1A, PNN, NT5C3A, SNAP25, GRB10, CHD1, CD24, WDR45B, MPRIP, CHD1L, PRPF8, RNPS1, GPCPD1, ATP8B1, ZNF292, HUWE1, ITGAV,
SFPQ, KCTD3, HMGB3, PRKAR1A, HDGF, TSR1, MTMR7, POLR2A, CA8, POTEF, SF3B1, EIF4G1, MYH9, PTK2, SPAG5, MATR3, RANBP2, ARGLU1, GRAMD4, SRRM2, ERO1A, FTH1, KLHL24, ATAD2, EEF1A1,
NFIB, YBX1, CHKA, DYNC1H1, DHX15, ARRDC3, CKAP5, FCHSD2, LMNB1, MNAT1, FKBP9, CDK8, ANP32E, RAB6A, SMOC1, RACK1, YWHAQ, ECT2, NDUFAF5, KLHL2, USP22, ANLN, P4HA1, HNRNPDL, DSTN

Decreased expression (100):
NALF1, PTMA, GPC6, NRG1, HSPA5, HSP90AA1, ACTG1, NKAIN2, CALCA, SNTG1, RIMS2, SMYD3, STC1, GPC5, FTL, RPS21, HSP90B1, IGFBP5, INHBA, RPS3, TSHZ2, MT2A, NCKAP5, PTCHD4, GMDS,
GAPDH, RPLP1, RPL37A, KCNB2, RPS8, PEG10, TENM1, NIPBL, SCG2, RPS6, PITPNC1, IGFBP2, NBEA, RPS27A, SYT1, ADARB2, FGF14, RORA, KIF26B, SGIP1, IFI6, ZFHX3, ZBTB20, MDGA2, TOX,
CNKSR3, RPL38, TMSB10, PLCB1, ZNF804A, RIGI, STXBP5, GDAP1, SLC7A2, RPL26, MCTP1, RPL35, GNAS, CHGA, RPL37, RNF213, ISG15, HSPH1, KCND2, STAT1, KLHL29, CACNA2D1, RPL11, EIF4G3, SP100,
PCDH9, CANX, DOCK5, CACNA1D, RRBP1, FNDC3A, GNL3L, EFNA5, SLC38A2, SOX4, ESRRG, ARL6IP1, SEZ6L2, MX2, NINL, ASIC2, EPHA6, RABGEF1, NOVA1, ERRFI1, S100A9, NPAS3, GRIK1, EXT1, ARB2A
